# GSE239844 7 V 12 CRIZOTINIB HUMAN

Organism: Homo sapiens
Source: Enrichr library RummaGEO DrugPerturbations 2025
Set type: genes differentially expressed after treatment with a drug or compound
Resource: https://rummageo.com/

Up-regulated or higher (12):
ABCB4 ATP1B4 CHADL HDAC6 HRH4 MUCL1 OR5H14 PDZD9 RAD21L1 STAG3 TMEM170B UPK3B

Down-regulated or lower (17):
APLN, BRDT, CIBAR2, EBLN1, IFNW1, LDHA, MCEMP1, MLXIPL, MUSTN1, PCDH11X, PPY, RRP1B, SH2D3C, SLC22A14, SLC45A3, TRIM74, TTC4

Study: GSE239844
